CPC014 PC3 6H-s1039-10.0
Homo sapiens, Enrichr library LINCS L1000 Chem Pert

Set type: genes differentially expressed after treatment with a drug or compound
Resource: https://clue.io/

Up-regulated or higher (34):
KCNQ2, NPHP4, BCKDHB, TGFBR2, PRR5, IQCK, LMX1B, TP53BP2, CCL2, ANK1, NPAS1, AGFG2, TJAP1, APMAP, ACVR1B, APOA1, ABI2, ASCC3, ATP6V0E1, SIGLEC8, ALG12, KAZN, NFIB, ETNK1, TRAM2,
HTR5A, CCDC30, ASPN, ABCF2, BHLHE40, CAPN10, SNHG20, HLA-DRA, TAPBPL

Down-regulated or lower (23):
SPEN, DSG2, COBLL1, CASP1, HEG1, BMP7, EHD1, NPC1, AURKA, GPD2, MAGEB2, BCAN, CDH4, COL11A2, DEPDC5, BTBD3, TNIP1, CCDC81, FKBP4, IRF5, EED, PRAF2, CLDN7
